Organism: Homo sapiens
Source: Enrichr library LINCS L1000 Chem Pert
Set type: genes differentially expressed after treatment with a drug or compound
Resource: https://clue.io/

Up-regulated or higher (26):
ADH5, ALOX5AP, APOC4, ARHGAP28, ASGR2, ATP2B1, BATF, BLTP1, CA12, CACYBP, CBFA2T2, CCHCR1, CDK2, CEP72, CHRDL1, CLPX, DSG2, GNB5, GZMK, IL22RA1, LILRB3, MSH6, NAXD, NOTCH1, SGF29,
ST8SIA3

Down-regulated or lower (11):
AKAP9 CDKN1A CDKN2A CHRNA2 CRYGC DR1 ITCH NCK1 SNHG20 STK38 WASHC3

Gene list: CPC011 VCAP 6H-sertraline hydrochloride-10.0
